Organism: Homo sapiens
Source: Enrichr library RummaGEO DrugPerturbations 2025
Set type: genes differentially expressed after treatment with a drug or compound
Resource: https://rummageo.com/

Up-regulated or higher (437):
ANTXR1, USP54, HIBADH, TMEM116, CD44, NUP54, NCOA2, EGFL7, SRSF5, APOL2, PNKD, LTN1, SCO2, SIRAL1, DOCK4, ACYP2, CD59, LAMP2, MAPK1IP1L, ZNF629, DDX6, ZNF365, ARHGAP9, KIF16B, CLCN3,
CALM1, CLN5, CYB561A3, CALML4, NSFL1C, STAT2, TMEM184B, TC2N, TRIM45, B2M, TWSG1, HOXC6, SEMA3C, SLC12A6, PARP3, SDCBP2, HOXC13, EFHC2, INKA1, NCDN, TCEAL9, DDR1, FBXO30, ACER2, EXPH5,
RTN4, OGT, ELOVL6, PLPP6, FAM3D, RNASE1, PIK3R3, CD63, ID3, FBXO32, GMIP, GLYAT, MYO5B, ST8SIA4, ENPP5, SLC60A1, ANXA9, SLC22A14, ERBB2, LPCAT4, MAT2A, YAP1, SLC4A10, POLR3G, SMYD3,
NAP1L2, MGMT, TMEM170A, PRKAA1, ARFGAP2, COL9A1, BLZF1, ABCA12, LEF1, SERPINB11, HADHA, MARCHF11, IL1RN, RNF19A, OR7C1, RNF43, HOXA10, DENND2B, NFKB1, AIDA, ZFP36L1, ZNF503, RAB39B, NAALAD2, CNOT2,
RGS17, NCAPG, GSTA1, ZHX1-C8orf76, CLSTN3, SDCBP, CCDC80, FAM111A, MYLK, EML6, LGALS8, ZNF680, ITPRID2, COA3, BANK1, ZNF675, RWDD2B, PLCB2, PDZK1IP1, TMSB4X, VTCN1, SMIM7, CAMK1D, TWIST1, CDK8,
FDX1, GRAMD1C, SCGN, RAP1B, TMEM9B, PMS2, PRPF38B, FBXL17, KLHDC7B, NOP10, COX20, SLC39A8, BROX, PHF12, HOXC5, PPFIA2, COL16A1, RERE, RNF34, TNFRSF12A, NR4A2, TSPAN5, CLSTN2, MAP1B, DOCK10,
IKZF3, SMR3B, ST6GALNAC5, TMEM14A, SELENOW, CA1, PLPP2, RAB27B, ABHD10, TIGD1, SLC25A17, SEC22B, OSR2, MACIR, GRAMD2B, MANBA, DCAF5, CAMK2N1, SCPEP1, PBX1, LRRN1, SOWAHB, FAM133A, PDGFRL, SESN1,
SHC4, FAM174A, GBP2, PEX19, FAM111B, KCNS3, CIRBP, RAB9A, SPART, TNFSF13, PIAS1, LRBA, CASP6, SPATA20, ZNF830, RETSAT, PIGR, ARHGEF3, NAPEPLD, MKRN2, TRIB1, SMIM22, ELF3, SOS2, OCIAD1,
CRBN, SDC2, ADCYAP1, WNT5A, NUCB2, AFMID, GTF2B, ENSA, SERPINI1, KIF5B, TMEM59, TXNDC15, SLC38A9, PRKCSH, AMIGO2, CYB5D2, FRMD6, CTNNB1, REXO2, KCNC4, PRMT9, NFAT5, FBXO9, INSIG2, SEPTIN11,
EFNB2, CREB3L4, CLUL1, CYSRT1, PTPN13, SMUG1, LIPG, CAPRIN2, LPXN, PBX4, SLC11A1, CWC15, TSSC4, LIMA1, LASP1, N4BP3, PALMD, DACH1, KCNK5, PCDHGA4, IL6ST, ZNF14, TRAPPC1, CILK1, HOXA11,
STK24, PIK3C3, ATP2B1, CEMIP2, GOLIM4, VAV3, SELENOT, LRATD2, SEMA5A, GALNT3, RASL11A, ING4, PEX11G, JUN, NFKBIZ, RHOB, RSL24D1, BTN2A2, SMAD3, SLC35F3, ADAM32, OR51E1, MAP3K13, HDAC9, RHOV,
STXBP5L, CLIC1, AKTIP, ATP12A, LUZP2, SLPI, HS3ST1, RNF6, TMEM50B, PRCD, CSMD1, GASK1B, OPRK1, ARHGAP29, SPRY3, AP1G1, SELENBP1, SNX13, CNPY4, CPPED1, KRTAP11-1, SQOR, ZNF703, NOVA1, ST3GAL1,
GBP5, CNOT4, DYRK3, ALG13, PITX1, ATP9A, THRSP, RASEF, MYRIP, METAP2, CC2D2A, VBP1, HLA-B, PTK7, TRIM38, FTO, CTC1, RBM7, FAM107B, SLC44A3, PRKCA, LAMTOR3, VWA5A, PFN2, ADAM22,
HOXB13, CDK14, CEP126, C1QTNF6, CCDC28B, TAF9B, KCTD12, CCDC85A, NGF, RBKS, SLC30A4, ADD2, C11orf71, MRPS31, ACP3, TENM2, RPS6KL1, ATG3, SLC44A1, TSLP, APOL4, CASP4, SLFN5, NIPSNAP3A, ACKR3,
SOX9, ARHGAP5, EID1, TSPAN7, PAX1, CD58, MAN1A2, MISFA, IGFBP3, RBM45, CA9, MMP12, ZNF622, SH3BP5, MINDY3, NCAM2, HNF1B, SUSD4, SFTPA2, MPG, HOXC4, ZBTB43, MSX2, TMEM184C, SYT4,
AKR1C3, ABCG1, MTARC2, VGLL4, SLC35F6, SLC37A3, SPTLC3, SHH, CYP7A1, SLC30A3, PLA2G2A, UNC13C, PTGER3, CTSE, TSPAN15, ZNF189, BTG2, MYL6, GLYATL2, SGK3, BAMBI, DMRTC1B, IRF6, FAM13B, GCLC,
CDR2L, ENC1, GLYATL3, ZNF749, STBD1, LRATD1, FOLH1, ANK3, TSPAN8, CYP2J2, PRRT3, LYSMD3, FKBP1A, DEGS2, AMOTL1, HSD3B1, ERN1, SECISBP2L, LMO4, NAP1L3, PRAME, TAPBP, SLC12A2, MAPRE2, TAX1BP1,
IFI27L2, HOXC9, ADD3, VWC2L, TMEM144, TNFSF15, ETS2, S1PR3, LPCAT3, MFSD6, SLURP1, LRRTM4

Down-regulated or lower (719):
AADAT, ABCB6, ABCC4, ABHD12, ACACA, ACOT7, ACSL3, ACSM1, ACTR3, ACTR3B, ACVR2B, ACYP1, ADAM9, ADISSP, ADM2, ADRB2, AFF3, AGO2, AGR2, AHCTF1, AHCY, AIF1L, ALDH1A3, ALDH3A2, ALDH6A1,
ALPK3, ANKH, ANKHD1, ANKRA2, ANLN, ANP32B, AP2S1, APEX2, API5, APLP2, AREG, ARFGEF1, ARHGAP6, ARHGEF26, ARHGEF39, ARL2, ASGR1, ASRGL1, ATAD2, ATL2, ATP11C, ATP13A3, AURKA, AURKB, AZGP1,
B3GNT8, B4GALT1, BAIAP2, BBS7, BCL11B, BCL2L11, BCL2L12, BDP1, BEND3, BHLHA15, BIRC5, BMPR1B, BPNT1, BRD3, BTG3, BUB1, BUB1B, C15orf61, C17orf58, C1orf116, C6orf136, CALR, CAMK2D, CAMKK2, CAMKV,
CANX, CAPN2, CAPN5, CBR1, CBX5, CCDC124, CCDC160, CCDC18, CCDC34, CCDC74B, CCNA2, CCNB1, CCNB2, CCP110, CCSAP, CDC20, CDC37, CDC42EP3, CDC45, CDC6, CDC7, CDC73, CDCA3, CDH15, CDK1,
CDK2, CDK2AP2, CDKN1C, CDKN2D, CDKN3, CDPF1, CDT1, CDV3, CDYL2, CENPA, CENPE, CENPF, CENPH, CENPM, CENPN, CENPS-CORT, CENPU, CENPV, CENPX, CEP55, CEP85, CFAP97, CHD3, CHRNA2, CHUK,
CIP2A, CKAP2, CKAP2L, CKMT1B, CLDN7, CLIP1, CLTCL1, CMC2, CMTM7, CNKSR2, CNN2, CNTNAP2, COASY, COL3A1, COPRS, CORO1B, CORO2A, CREB3L1, CREB3L4, CRKL, CROT, CRYAB, CRYBG1, CS, CSNK2A2,
CTTN, CUEDC2, CXCL16, CYFIP1, CYP4F8, DAPL1, DBF4, DBNDD1, DCAF10, DCAF6, DCXR, DDX50, DDX56, DEF8, DEGS1, DEK, DENND1C, DEPDC1, DERL3, DESI2, DGKE, DHCR24, DHFR, DHTKD1, DHX33,
DLAT, DLGAP5, DMRTC1, DNAJC2, DNAJC5, DNAJC9, DNM1L, DNMT1, DOCK7, DSEL, DTL, DTYMK, DUSP4, DUT, DVL2, E2F7, ECE1, ECI2, ECPAS, ECT2, EDEM3, EFCAB3, EIF1AX, EIF2S1, EIF4EBP1,
ELAVL2, ELL2, ELOVL5, ELOVL7, ELP5, EML1, ENDOD1, ENDOG, ENTREP3, EPB41, EPN1, EPOP, ERI2, ERVK3-1, EWSR1, EXOSC6, EZR, FADS2, FAM174B, FAM221A, FANCI, FASN, FBXO21, FBXO28, FBXO5,
FHIP2A, FKBP5, FN1, FNIP2, FOXRED2, FRK, FXYD3, FYRD1, FZD5, G2E3, GAA, GALE, GALNT15, GALP, GAS2L3, GBE1, GCFC2, GDF15, GFM1, GGCT, GINS1, GLRX2, GLRX3, GMDS, GMNN,
GMPS, GNMT, GNPNAT1, GPAA1, GPC3, GPC6, GPR149, GPSM2, GPT2, GREB1, GRIN3A, GSPT1, GSR, GSTCD, GSTO1, GTF2A1, GTPBP3, GTSE1, GUCY1A2, GYG1, H1-4, H1-5, H2AC11, H2AC12, H2AC14,
H2AC4, H2AC7, H2AZ1, H2BC11, H2BC12, H2BC14, H2BC15, H2BC17, H2BC21, H2BC4, H3C13, H3C7, H4C15, HACD2, HAUS4, HDAC2, HECTD1, HERC3, HES4, HES6, HGD, HJURP, HLTF, HMG20B, HMGA1,
HMGB2, HMGB3, HMGXB3, HMOX1, HOMER2, HOOK2, HPS3, HSD17B11, HSP90B1, IARS2, IDH3A, IFT57, IGF1R, IGF2BP3, IGFBP2, IGSF21, IGSF8, IMPA2, INCENP, ING1, INSIG1, IPO5, IPPK, IQGAP2, ITSN1,
IVD, IWS1, KCND3, KDM4B, KIF11, KIF14, KIF18B, KIF22, KIF23, KIF2C, KIFC1, KLK2, KLKB1, KNL1, KNSTRN, KREMEN2, KRT18, KTN1, LAMC1, LARP1, LAS1L, LBR, LCLAT1, LDLRAD3, LIMCH1,
LMAN1, LMBR1, LMLN, LMNB1, LNPEP, LOC102724428, LONP1, LPAR3, LPL, LRRC45, LRRFIP1, LY6E, LYN, MACROD1, MAD2L1, MAGEF1, MALT1, MANF, MAP2K1, MAPK6, MAZ, MBOAT2, MCCC1, MCCC2, MCM4,
MCM7, MDC1, MED30, MELK, METAP1, METTL8, MEX3D, MIDEAS, MINDY4, MIPEP, MIS18BP1, MKI67, MKNK2, MLEC, MMP1, MND1, MORC4, MPC2, MPHOSPH9, MPZL1, MRPL19, MRPL37, MTCH2, MTCL2, MTFP1,
MTHFD1L, MTHFD2, MTR, MUSK, MYADM, MYBBP1A, MYC, MYCBP2, MYO1E, MYO5C, MZB1, NAA10, NANS, NCAPD2, NCAPD3, NCAPG, NCAPG2, NCAPH, NCOR1, NDC1, NDFIP2, NDUFB11, NEDD1, NEK2, NETO2,
NEURL1B, NHERF2, NKX3-1, NKX6-2, NLE1, NME2, NPC1, NPM1, NPPC, NR1D2, NSUN2, NT5DC1, NT5DC3, NTHL1, NTSR2, NUDCD1, NUDT8, NUF2, NUP188, NUP50, OR10A3, ORC5, ORC6, OSBPL10, OSBPL8,
OTULIN, OTULINL, OVGP1, PACS1, PAK4, PARP1, PAXX, PBK, PCLAF, PDE12, PDE9A, PDIA3, PDIA5, PDIA6, PDK3, PDLIM5, PEBP1, PER1, PEX10, PFDN2, PGC, PGLYRP2, PHF14, PHF6, PHF7,
PHGR1, PHLDA2, PHTF2, PITRM1, PKMYT1, PLA2G5, PLA2G7, PLEKHG3, PLK1, PLK2, PLK4, PLOD3, PLPP1, PMEPA1, PNN, PNPLA2, PNPT1, POLD1, POLE4, POLK, POLR1F, POM121C, POT1, PPFIBP2, PPIF,
PPP1R14C, PRC1, PRDX4, PREX2, PRIM1, PRKCD, PRKCH, PRMT1, PRMT2IP, PRSS27, PSIP1, PSMD8, PTCH1, PTGER4, PTGES3, PTGR1, PTPN11, PTPRM, PTTG1, PXDN, PYGL, R3HDM1, RAB13, RAB33B, RAB3A,
RAB3B, RAB3D, RABGGTA, RAMP1, RANBP1, RAPGEF5, RAPGEFL1, RBM24, RCN1, RDM1, RDX, REXO5, RFC4, RFXANK, RGS4, RHBG, RHOBTB3, RHOU, RIPK4, RMC1, RMND5A, RNASEH2A, RNF103, RNF44, ROBO3,
RPRML, RPS6KA3, RPS6KB1, RRAGB, RRM1, RRP15, RTKN2, RUMY4, RUNDC1, SACS, SAFB, SASS6, SCARB1, SCD, SEC11C, SEC14L3, SEH1L, SELENOP, SESN3, SETD7, SGO2, SH3D19, SHCBP1, SHROOM2, SHROOM3,
SKA1, SLBP, SLC15A2, SLC19A1, SLC25A21, SLC25A33, SLC25A37, SLC25A6, SLC29A2, SLC2A12, SLC2A4, SLC35F2, SLC35F5, SLC36A1, SLC36A4, SLC39A4, SLC43A1, SLC45A3, SLC4A7, SLC71A1, SMAD6, SMARCD2, SMC4, SMCO4, SMIM10L2B,
SMIM13, SMPDL3A, SNAI2, SNRPA, SNRPA1, SOAT1, SORD, SP8, SPDEF, SPDL1, SPECC1L, SPG21, SRPK1, SRRM1, SRSF4, SSRP1, ST6GALNAC1, ST8SIA2, STARD3NL, STK39, STT3B, STYXL2, SUN2, SYT17, TACC3,
TADA3, TBC1D8, TBKBP1, TBPL1, TDP1, TENT4A, TES, THOC3, THSD4, TICRR, TIFA, TIMCC, TKT, TLN2, TLNRD1, TMED2, TMED5, TMED8, TMEM268, TMEM45B, TMEM87B, TMEM97, TMPO, TMPRSS2, TMSB15B,
TMT1A, TMTC2, TOB1, TOP2A, TP53I11, TPD52, TPGS2, TPM1, TPP2, TPX2, TRABD, TRIM2, TRIM36, TRIM37, TRIP13, TRPM4, TRPM8, TSC22D3, TSKU, TSLIG3B, TSPAN13, TSPAN6, TTC39C, TTLL12, TUBA3D,
TUBG1, TUT7, TXNDC16, TYMS, UAP1, UBA2, UBALD2, UBE2C, UBE2E2, UBE2G1, UBE2T, UBE3C, UBFD1, UCHL5, UGT2B17, UHRF1, ULK2, USP43, UTP15, UTRN, VGF, VMP1, VRK1, WDR44, WIZ,
WWOX, XRCC2, YDJC, YES1, YIPF4, YOD1, ZBTB10, ZBTB16, ZDHHC9, ZNF217, ZNF367, ZNF385B, ZNF43, ZNF511, ZNF532, ZNF75D, ZP3, ZWILCH, ZWINT

Gene set: GSE258991 1 V 2 ENZALUTAMIDE HUMAN
Study: GSE258991
